wt1 17420277 e11dot5 urogenital ridge lof mouse gpl1524 gds2747 (part 1 of 2)
Mus musculus, Enrichr library TF-LOF Expression from GEO

Study: GDS2747
Set type: genes differentially expressed after knockdown, knockout, mutation or overexpression of the named gene
Resource: http://www.ncbi.nlm.nih.gov/geo/

Up-regulated or higher (3838):
0710001D07Rik 1041 10422 10448 10524 1057 10675 1083 110 1104 1110038F14Rik 1110059E24Rik 1156 1187 1190001M18Rik 1219 1229 1233 1236 12437 1249 1263 1379 14 14494
14504 14522 1458 1489 1500002C15Rik 1515 1522 1530 1600014C23Rik 1692 1700003E16Rik 1700007J10Rik 1700022A22Rik 1700028I16Rik 1700030J22Rik 1700088E04Rik 1700097M23Rik 1700123O20Rik 1780 1788 1810062G17Rik 1821 1839 1887 1916
1920 1943 1965 1998 2010109K09Rik 2023 2026 2064 2076 2090 2108 2119 2210419D22Rik 2261 2299 2310002L09Rik 2310057M21Rik 2310061G22Rik 2322 2325 2327 2339 2342 2345 2355
2362 2376 2410002F23Rik 2421 2442 2465 2469 2487 2498 2508 2524 2547 2576 2588 2600001M11Rik 2600014E21Rik 2610206C17Rik 2610318N02Rik 2610528J11Rik 2617 2625 2638 2649 2661 2667
2696 2719 2770 2777 2795 2810040C05Rik 2810408A11Rik 2810429I04Rik 2813 2849 2885 2888 2894 2900001G08Rik 2900018E21Rik 2909 2924 2935 2968 2977 2989 3110001I22RIK 3286 3300002P09Rik 3363
3390 3450 3456 3468 3471 3550 3725 3740 3791 3800 3836 3881 3892 4002 4646 4831 4833423F13Rik 4833439L19Rik 4930426D05Rik 4930429N05Rik 4930432F04Rik 4930443G03Rik 4930451E06Rik 4930453N24Rik 4930505M18Rik
4930518I15Rik 4930527F18Rik 4930529K09Rik 4930546C10Rik 4933416M07Rik 4933421D24Rik 4933428L01Rik 5033430I15Rik 5430401F13Rik 5430416G10Rik 56 5728 5730492I20RIK 5830408B19Rik 5830416I19Rik 592 5930422O12Rik 5930436O19Rik 6030468B19Rik 6228 6230424C14Rik 6236 6330418B08Rik 712 744
785 7926 7927 8143 8151 8508 8515 8577 8962 9061 926 933 9330159F19Rik 9430015G10Rik 9430091E24Rik 9530086O07Rik 9536 974 992 A1cf A530079E22Rik A930013F10Rik AA420381 Aaas Aacs
Aagab Aak1 Aars1 Aarsd1 Aasdhppt Aass Abca3 Abca5 Abca8b Abcb7 Abcb8 Abcc5 Abcd1 Abcd4 Abcf2 Abcg2 Abcg4 Abhd10 Abhd17b Abhd4 Abhd5 Abhd6 Abi1 Abl1 Abt1
Abtb3 Acaa1a Acaa2 Acadm Acads Acadvl Acin1 Acly Aco2 Acot1 Acot11 Acot7 Acp1 Acsbg1 Acsl5 Acss1 Acta1 Acta2 Actb Actg2 Actl6a Actl9 Actn2 Actn4 Actr1a
Actr2 Actr6 Actr8 Acvr1 Adam10 Adam12 Adam1a Adamts20 Adamts1 Adamts9 Adamtsl2 Adamtsl4 Adat2 Adat3 Adck2 Adcy10 Adcy4 Adcy5 Adcy6 Adcyap1r1 Add2 Adgra2 Adgra3 Adgrb3 Adgre1
Adgrl1 Adgrl3 Adi1 Adissp Adm Adnp Adnp2 Adra1b Adra2b Adrm1 Adsl Aebp1 AF014454 AF057747 AF061179 AF251705 Aff1 Aff4 Afg2a Afg3l2 Aga Agap3 Aggf1 Agpat2 Agpat4
Ahcy Ahcyl1 Ahdc1 Ahi1 AI042867 AI118078 AI426336 AI462578 AI462674 AI480624 AI504801 AI506213 AI552531 AI553616 AI586049 AI592952 AI593491 AI595409 AI596198 AI596343 AI604873 AI608409 AI642208 AI643458 AI661895
AI839990 AI843798 AI843838 AI848100 AI849127 AI852152 AI852264 AI853801 AI854832 AI956758 Aicda Aif1 Aifm1 Aipl1 Ajm1 Ajuba AK003768 AK005172 AK005288 AK018287 Akap10 Akap12 Akap13 Akap17b Akap8l
Akirin2 Akr1a1 Akr1c13 Akr1c18 Akr1cl Akr1d1 Akr1e1 Akt3 Alad Aldh1a1 Aldh1a7 Aldh3a2 Aldh9a1 Aldoc Alg1 Alg12 Alg13 Alg2 Alkbh4 Alkbh5 Alpl Alx1 Ambp Amd1 Amhr2
Amigo1 Anapc15 Anapc7 Angptl4 Ank3 Ankrd24 Ankrd27 Ankrd33b Ankrd54 Anks1b Anp32a Anxa13 Anxa2 Anxa6 Anxa7 Ap2b1 Ap2m1 Ap3b2 Ap3m2 Ap3s1 Ap3s2 Ap5m1 Ap5s1 Apba2 Apbb1
Apbb2 Apeh Apex1 Hap1 Apex2 Api5 Apln Aplnr Apoa2 Apoa5 Apobr Apod Apoe Apom Apool App Appbp2 Aptx Araf Arap1 Arap2 Arf4 Arf5 Arf6 Arfip2 Por Arhgap17
Arhgap19 Arhgap23 Arhgap24 Arhgap35 Arhgef1 Arhgef17 Arhgef19 Arhgef28 Arid1a Arid3a Arih1 Ark2c Arl15 Arl16 Arl6 Arl6ip1 Arl6ip5 Armc1 Armc10 Arpc1a Arpc3 Arpp21 Arrb1 Arsk Arv1
Arvcf Arx Asah1 Asb1 Asb10 Asb18 Asb9 Ascc1 Ascc2 Asgr1 Ash2l Asnsd1 Aspscr1 Astn1 Atf4 Atf7ip Atg10 Atg14 Atg4b Atg5 Atic Atl3 Atm Atosa Atox1
Atp10b Atp10d Atp11b Atp1a3 Atp1b1 Atp1b3 Atp2a1 Atp4b Atp5f1b Atp5f1c Atp5f1d Atp5mc2 Atp5me Atp5mf Atp5mj Atp5pd Atp6ap1 Atp6v0a1 Atp6v0b Atp6v0c Atp6v0d1 Atp6v0e2 Atp6v1b2 Atp6v1h Atp7a
Atp9a Rad54l Atxn10 Atxn2 AU017474 AU018195 AU041770 AU067666 AU067750 Aup1 Aurka AV151664 AV163298 AV167924 AV230520 AV232465 AV233462 AV244260 AV253089 AV253706 AV268961 AV273001 AV275611 AV276177 AV276194
AV278887 AV290153 AV319882 AV324789 AV330235 AV330734 AV377040 Avil AW047251 AW049958 AW121921 AW122190 AW123295 AW146132 AW319485 AW411692 AW413774 AW456291 AW457335 AW490655 AW546130 AW548881 AW552408 AW553353 AW556148
AW557056 AW822495 AW823026 AW825922 Axin1 Axl B2m B4galt1 B4galt6 B4galt7 Babam1 Bag2 Baiap2l1 Bak1 Banf1 Barx1 Basp1 Batf3 Baz1a BB011882 BB013520 BB022843 BB023775 BB025756 BB032135
BB033839 BB042422 BB052987 BB066765 BB072771 BB077114 BB082107 BB102692 BB126910 BB130134 BB130645 BB131024 BB135431 BB138883 BB139303 BB144108 BB145944 BB149034 BB156051 BB161719 BB169534 BB177933 BB183574 BB197646 BB198194
BB198535 BB200996 BB202321 BB208315 BB216163 BB219489 BB228432 BB240001 BB256609 BB265898 BB265926 BB273356 BB277312 BB284627 BB293566 BB295536 BB308395 BB311052 BB316233 BB324929 BB330611 BB345152 BB357842 BB360479 BB368535
BB373645 BB410663 BB425178 BB439480 BB457994 BB460876 BB462450 BB463069 BB468001 BB468589 BB476572 BB480970 BB484109 BB496892 BB496960 BB537889 BB540040 BB559411 BB667144 BB668084 BB694972 BB735978 BB794693 Bbln BC011531
BC027231 BC029214 Bcam Bcap31 Bcas3 Bcat1 Bcat2 Bccip Bcdin3d Bckdk Bcl11a Bcl11b Bcl2 Bcl7a Bco2 Bcor Bcs1l Bdh2 BE457740 BE943920 BE945748 BE946638 BE948566 BE949277 BE952224
BE979153 BE979940 BE981811 BE985076 BE985910 BE989942 BE995479 Bend5 Bex2 BF019807 BF466178 BF658985 BF682219 BF730502 Bfar BG063622 BG063629 BG063635 BG064767 BG065559 BG066014 BG066190 BG066610 BG066764 BG067026
BG067055 BG067469 BG068971 BG069359 BG069694 BG070040 BG070129 BG072725 BG073400 BG073884 BG075777 BG075835 BG075856 BG075960 BG076292 BG076370 BG092070 BG092264 BG143672 BG796978 BI107426 BI134122 BI134186 BI499981 BI872055
Bin3 Birc2 Birc5 Bloc1s6 Blvrb BM119567 BM120751 BM195033 BM198819 BM201198 BM206030 BM210820 BM239661 BM240069 BM240693 BM243733 BM249515 Bmerb1 Bmp2 Bmp4 Bms1 Bmyc Bnc2 Bnip3 Bod1
Bok Bptf BQ174438 BQ175331 BQ177031 BQ550104 BQ552810 BQ552898 BQ559370 Brca1 Brd3 Brd8 Brix1 Brpf1 Bscl2 Btbd10 Btbd2 Btbd3 Btbd7 BU700332 BU758002 Bud13 Bud23 BY365100 BY664978
BY677299 BY763273 Bzw1 Bzw2 C030006K11Rik C030018P15Rik C1d C1galt1 C1galt1c1 C1qc C1qtnf12 C1qtnf2 C1ra C1s1 C2cd2l C2cd5 C430002N11Rik Ca11 Ca13 Ca4 CA870291 CA874000 CA875484 CA881769 CA882023
CA882057 CA890030 Cables2 Cacna1c Cacna1h Cacna2d1 Cacnb4 Cacng8 Cactin Cacybp Cadm4 Calca Calcoco1 Calcrl Cald1 Calm1 Calm2 Calm4 Calu Camk1 Camk2g Camk2n1 Camk4 Camkk2 Camp
Camsap2 Cand1 Cant1 Canx Cap2 Capn6 Capns1 Capza2 Cpb2 Card10 Carm1 Cartpt Cask Casp1 Casp2 Casp3 Casp7 Cavin2 Cblb Cbln1 Cbln2 Cbr2 Cbr4 Cbs Cbx3
Cbx8 Cc2d2a Ccdc116 Ccdc127 Ccdc134 Ccdc137 Ccdc149 Ccdc198 Ccdc22 Ccdc50 Ccdc57 Ccdc59 Ccdc6 Ccdc85b Ccdc88a Ccl1 Ccl12 Ccl22 Ccl25 Ccnb1 Ccnd1 Ccnd3 Ccndbp1 Ccnf Ccnh
Ccnl1 Ccnq Ccny Ccr8 Ccs Ccsap Cct2 Cct3 Cct4 Cct7 Cct8 Cd14 Cd151 Cd209c Cd209g Cd300e Cd302 Cd320 Cd40 Cd59a Cd79a Cd79b Cd9 Cdc123 Cdc14b
Cdc25c Cdc27 Cdc37 Cdc40 Cdc42ep5 Cdc42se1 Cdc45 Cdc50a Cdc5l Cdc6 Cdca5 Cdca7 Cdca8 Cdh1 Cdh15 Cdipt Cdk1 Cdk13 Cdk14 Cdk2 Cdk3 Cdk4 Cdk5rap3 Cdkal1 Cdkn1a
Cdt1 Cdyl2 Ceacam14 Cebpb Cebpd Cela1 Celf1 Celf2 Celsr3 Cenpb Cenpi Cenpl Cenpm Cenpv Cep112os1 Cep120 Cep131 Cep162 Cep19 Cep20 Cep250 Cep57l1 Cep85 Cept1 Ces1e
Cetn2 Cfap144 Cfap161 Cfap418 Cfdp1 Cfl1 Cfl2 Chac2 Chaf1b Chd1 Chd3 Chek2 Cherp Chga Chic1 Chid1 Chml Chmp1b2 Chmp2a Chmp5 Chodl Chrdl1 Chrna2 Chrnb4 Chrng
Chst2 Chst5 Chst8 Chtf8 Chuk Cia3 Ciao1 Ciao3 Ciapin1 Cidec Cilk1 Cilp Cimip2a Cinp Cip2a Cirsr Cisd1 Cited2 Ckap5 Ckb Cks1b Clasp1 CLCA4 Cldn11 Cldn15
Cldn3 Cldn34d Cldn4 Cldn5 Clec16a Clip1 Clip3 Clk3 Clmn Cln3 Clns1a Clock Clpb Clptm1 Clu Cmas Cmbl Cmip Cmtm6 Cmtr2 Cnbp Cnih4 Cnnm4 Cnot1 Cnot11
Cnot12 Cnot3 Cnot6l Cnot8 Cnot9 Cnpy2 Cntrob Coa3 Coa7 Cog1 Col13a1 Col1a1 Col1a2 Col23a1 Col24a1 Col25a1 Col4a1 Col4a2 Col4a6 Col5a1 Col5a3 Col9a1 Col9a3 Commd10 Commd2
Commd3 Commd5 Commd8 Commd9 Cop1 Copb2 Cope Copg1 Cops3 Cops5 Cops6 Cops7a Cops8 Copz1 Copz2 Coq5 Coq6 Coro1a Cotl1 Cox10 Cox6a1 Cox7c Cox8b Coxfa4 Cpa1
Cpa4 Cplane1 Cpm Cpne1 Cpne7 Cpne8 Cpsf3 Cpsf6 Cpt2 Cpz Cr1l Crabp2 Cradd Crat Creb1 Creb3 Creld1 Creld2 Crim1 Crip2 Crispld1 Crk Crlf1 Crmp1 Crtc3
Crybb2 Cs Csde1 Csf2ra Csf2rb Csnk2a1 Csnk2a2 Cspg4 Csrp1 Csrp2 Cst8 Ctbp2 Ctc1 Ctcf Ctdp1 Ctnnb1 Ctnnbip1 Ctnnbl1 Ctnnd1 Ctns Ctps1 Ctsa Ctsd Ctsh Ctsl
Ctsz Cttnbp2nl Ctxn1 Cul3 Cul9 Cutc Cxadr Cxcl12 Cxcl13 Cxcl14 Cxxc5 Cyb5b Cyb5r3 Cyb5rl Cyba Cyct Cygb CYHR1 Cyld Cyp1b1 Cyp27a1 Cyp39a1 Cyp46a1 Cyp4a10 Cyp4f13
Cyp4v3 Cyp51 Cyp7a1 Cys1 Cytip Cyth2 Cyth4 D00926 D030028A08Rik D030056L22Rik D15Wsu126e D31942 D4Ertd298e D630045J12Rik Dab1 Dab2 Dach1 Dact1 Dact2 Dapk2 Dapk3 Dapl1 Dars2 Dazap1 Dazl
DBC1 Dbndd1 Dbnl Dbt Dbx1 Dcaf11 Dcaf7 Dcakd Dcbld2 Dcdc2b Dclk1 Dcps Dct Dcx Ddah1 Ddb1 Ddb2 Ddi2 Ddost Ddr1 Ddx1 Ddx10 Ddx18 Ddx27 Ddx39a
Ddx3x Ddx50 Ddx51 Ddx59 Def6 Defa-rs2 Defb19 Defb7 Del(1)3H Dennd2c Dera Des Desi2 Det1 Dffa Dgat1 Dgcr2 Dgcr6 Dgkg Dhcr7 Dhdds Dhh Dhrs1 Dhrs3 Dhrs7c
Dhx30 Dhx8 Diablo Dleu7 Dlg3 Dap3 Dlgap5 Dlk1 Dll3 Dlst Dmac1 Dmac2 Crp Dmrt2 Dmrtc1c2 Dmtf1 Dnaaf10 Dnai4 Dnaja2 Dnajb12 Dnajb6 Dnajb9 Dnajc10 Dnajc5 Dnajc7
Dnase1l1 Dnase1l2 Dnmt3b Dnpep Dock5 Dock8 Dock9 Dpep1 Dpf1 Dpf2 Dpf3 Dph3 Dph5 Dph6 Dpm2 Dpp4 Dpp9 Dpy30 Drp2 Dram2 Drap1 Drc4 Drg2 Dtl Dtna
Dtx4 Dtymk Dubr Duoxa1 Dus4l Dusp22 Dusp23 Dusp4 Dusp9 Duxbl1 Dym Dync1h1 Dync1i2 Dync2li1 Dynlt1b Dynlt3 Dyrk1a Dyrk2 Dzip1 E2f3 E2f6 E330009E22RIK E4f1 Ebag9 Ebf1
Ecel1 Ech1 Edc4 Edn2 Eef1a1 Eef1b2 Eef1d Eef1g Eef2 Eeig1 Efcab6 Efemp1 Efhd2 Efna1 Efna2 Efna3 Efna4 Egfl8 Egln1 Egr2 Ehbp1 Ehd1 Ehd4 Ehhadh Ehmt1
Ehmt2 Ei24 Eid1 Eif1ad Eif2ak3 Eif2b1 Eif2b2 Eif2b4 Eif2b5 Eif2d Eif2s3x Eif2s3y Eif3a Eif3e Eif3f Eif3i Eif3j1 Eif3l Eif4a1 Eif4a2 Eif4a3 Eif4b Eif4e3 Eif4ebp1 Eif4ebp2
Eif4g2 Eif4h Eif5 Elac2 Elavl3 Elavl4 Elf2 Ell3 Elof1 Elovl4 Elovl5 Elovl6 Elp3 Elp5 Emc10 Emc6 Emc7 Emc8 Emcn Emd Emg1 Emilin2 Eml2 Eml3 Emsy
Emx2 En1 Endod1 Endou Enho Eno1 Eno3 Enpep Enpp2 Entpd2 Eola1 Ep400 Epb41 Nbl1 Epb41l3 Epc2 Epha3 Epha4 Epha5 Epha7 Ephx2 Epn3 Eps15 Epyc Erbin
Ercc6l Erg28 Erlin1 Ero1b Es26 Esam Ess2 Esyt2 Etaa1 Etfdh Etv6 Evc Evi2 Evl Evpl Ewsr1 Exd2 Exoc7 Exog Exosc10 Exosc2 Exosc6 Exosc9 Extl2 Extl3
Ezh1 Ezr F11r F8a Fabp6 Fabp7 Fadd Fads1 Fah Fahd1 Fam110a Fam111a Fam114a1 Fam120b Fam149a Fam162a Fam193b Fam204a Fam217b Fam220a Fam241b Fam32a Fam3c Fam43a Fam53b
Fam76a Fam89b Fam91a1 Fam98a Fancb Fancl Farsb Fasl Fasn Fastkd2 Fbln5 Fbn1 Fbn2 Fbrsl1 Fbxl14 Fbxl6 Fbxo21 Fbxo3 Fbxo31 Fbxo34 Fbxo38 Fbxo44 Fbxo9 Fbxw21 Fbxw5
Fbxw7 Fbxw8 Fdps Fem1b Fem1c Fermt3 Fgd1 Fgd3 Fgf5 Fgfr1 Fgfr1op2 Fgfr4 Fh1 Fhad1 Fhip1b Fhit Fhl2 Fig4 Fign Fip1l1 Fkbp4 Fkbp7 Fkbp8 Fkbp9 Fkbpl
Flcn Flot1 Flrt3 Flvcr2 Fmnl2 Fmnl3 Fndc10 Fndc5 Folr1 Foxa2 Foxf2 Foxn2 Foxn3 Foxo1 Foxp2 Frmd8 Frrs1 Fsaf1 Fst Fstl1 Fto Fuca1 Fus Fxyd1 Fxyd6
Fyb1 Fzd3 Fzr1 G3bp1 G3bp2 G6pc3 Gabrb2 Gabrr2 Gadd45g Gak Gale Galk1 Galnt12 Galnt4 Gamt Gap43 Gapdh-ps3 Garin5a Gart Gas1 Gas6 Gask1a Gata2 Gata3 Gata6
Gatad2a Gatd1 Gc Gba1 Gbp2b Gcat Gcc2 Gcg Gch1 Gclm Gcsh Gdap1 Gdap2 Gdi1 Gdpd5 Gemin6 Gfm1 Gfpt1 Gfra3 Ggh Ggt5 Ggta1 Ghr Gins4 Gkap1 Glg1
Gli2 Glipr1 Glis1 Glrx Glrx5 Cycs Gm10415 Gm1604a Gm17473 GM19310 Gm2011 Gm3363 Gm6607 Gm7854 Gmcl1 Gmeb1 Gmpr Gmpr2 Gmps Gnb1 Gnb1l Gnb2 Gng10 Gng2 Gng3
Gnl1 Golga4 Got1 Got2 Gp1bb Gp9 Gpalpp1 Gpank1 Gpatch11 Gpc1 Gpcpd1 Gphn Gphr Gpi1 Gpr108 Gpr162 Gpr180 Gpr19 Gpr34 Gprasp1 Gprc5c Gprin1 Gps2 Gpx3 Gpx7
Gpx8 Grb10 Grb7 Grem1 Grem2 Gria2 Grk2 Grpel2 Grwd1 Gsc Gsdma Gsn Gss Gsta3 Gstk1 Gstm1 Gstm2 Gstm3 Gstm6 Gstm7 Gstt1 Gstz1 Gtf2e2 Gtf2h2 Gtf2ird2
Gtf3c1 Gtf3c2 Gtf3c4 Gtf3c5 Gtpbp10 Gtse1 Guca2b Gucy1b1 Gusb Gyg1 Gzmf H13 H1f0 H1f1 H1f4 H2-M3 H2-Q8 H2-T10 H2ac18 H2bc27 H4c1 H4c9 H6pd Habp4 Hacd2
Hace1 Hacl2 Hadh Hal Hapln1 Hars1 Has3 Hat1 Haus3 Haus4 Haus7 Hbegf Hcn2 Ppox Hdac8 Hdgf Hdhd2 Hdhd5 Hdlbp Heatr1 Hemk1 Hexa Hey1 Hgh1 Hif1an
Higd1a Hinfp Hint3 Hipk2 Hipk3 Hirip3 Hivep3 Hk2 Hlx Hmg20b Hmga1 Hmgb1 Hmgb2 Hmgcl Hmgcs2 Hmgn2-rs10 Hmgn5 Hmox1 Hmx1 Hnrnpa1 Hnrnpa2b1 Hnrnpa3 Hnrnpdl Hnrnpf Hnrnpk
Hnrnpm Homer2 Hoxa1 Hoxa10 Hoxa4 Hoxa5 Hoxa7 Hoxb1 Hoxb6 Hoxb9 Hoxc4 Hoxc5 Hoxc6 Hoxc9 Hoxd13 Hoxd9 Hp1bp3 Hpgd Hps1 Hpse Hrc Hrh3 Hs6st1 Hscb Hsd11b2
Hsd17b11 Hsd17b12 Hsd17b14 Hsd17b8 Hsd3b1 Hsd3b2 Hsf1 Hsp90ab1 Hspa14 Hspa1a Hspa1b Hspa2 Hspa9 Hspb2 Hspb8 Hspbap1 Hspd1 Htatsf1 Htr1a Htra1 Htra3 Htt Hunk Huwe1 Hyal1
Hyal2 Hyal6 Hyou1 Hypk I730030J21Rik Iap5rc11 Iapls2-23 Dap Icam2 Id1 Ide Idh1 Idh2 Idh3g Idi1 Ier3ip1 Ier5 Iffo2 Ifih1 Ifitm1 Ifitm2 Ifnar1 Ifngr2 Ift122 Ift46
Ift52 Ift70b Ift88 Igf1 Igf2 Igf2bp3 Igfbp3 Igfbp4 Igfbp5 Igfbp7 Ighm Igl-2 Igsf10 Igsf5 Igsf9 Iigp1 Ik Ikbip Ikbke Il11ra2 Il17rd Il1b Il2 Il20 Il21
Il2rg Il33 Ilf2 Ilf3 Imh1 Impa2 Impdh1 Impdh2 In(7)13Rk-p Ina Inha Ino80b Inppl1 Insc Insl5 Insm2 Insr Ints11 Ints6 Ints7 Ints9 Ip6k1 Ipo13 Ipo5 Irf2bpl
